# ESRRA

Organism: Homo sapiens
Source: ChEA3 benchmark signatures
Content: genes that change after knockdown of a transcription factor in a lymphoblastoid line

Genes (600):
A2M, ABCA3, ABCA6, ACAD8, ACADVL, ACCS, ACP4, ACSS2, ACTRT1, ADAMTS4, ADAP2, ADCK2, ADGRE5, ADGRG5, ADO, AGTRAP, AKAP7, AKR1B1, AKR7A3, AKT1, ALDOA, ALG14, AMMECR1, ANAPC5, ANKFY1,
ANKRD46, AP4E1, ARL2BP, ARL6IP5, ARL8B, ARMC8, ARMCX6, ARMH3, ARPC2, ASB9, ASH2L, ASTE1, ATF4, ATOSB, ATP2B4, ATP2C1, ATP5F1B, ATP5MC1, ATP5MC3, ATP5PD, ATP5PF, ATP6V0E2, ATXN2L, BAIAP2, BAMBI,
BASP1, BAX, BEX5, BIRC3, BMP2, BRIX1, C10orf88, C11orf24, C4orf33, C5orf15, C9orf40, CA4, CA5B, CACNA1S, CAPN1, CARHSP1, CASP9, CCDC86, CCDC92, CCL22, CCL5, CCND1, CCND2, CCNYL1, CCR7,
CD1C, CD1D, CD27-AS1, CD44, CD47, CD83, CDH2, CEBPG, CEND1, CENPBD2P, CENPL, CEP135, CEP44, CERKL, CFDP1, CFLAR, CHCHD10, CHCHD3, CHCHD4, CHD7, CHIC2, CHPT1, CHST7, CKB, CLCN6,
CLDN12, CLN5, CLYBL, CMTM7, CMTR2, CNIH1, CNIH4, CNOT11, COL9A2, COMTD1, COPB1, COPRS, COQ8A, COQ9, CORO2A, COX10, COX4I1, COX6B1, CPNE3, CRAT, CRLF3, CS, CSNK1D, CSTF3, CTH,
CTXN1, CUTALP, CXCL10, CXCL9, CXCR5, CYBRD1, CYC1, CYP11A1, CYTH2, D2HGDH, DBNDD1, DCP1A, DDX60, DENND2D, DENND5A, DENR, DGUOK, DHRS11, DHRS2, DHRS4-AS1, DHRS4L1, DLK2, DLST, DNAAF2, DNAJC14,
DNAJC19, DPF2, DPYS, DRAP1, DSCC1, DSG2, DTX3, DUSP4, EARS2, EBI3, ECHS1, EDEM2, EDF1, EDN1, EDRF1, EFCAB3, EFHD2, EIF3J-DT, ELOB, ELOVL6, ENOPH1, EPN1, ESRRA, ETFRF1, ETS2,
EXOC1, EXOC7, EXT2, FADD, FAHD2B, FAM117B, FAM120A, FAM120B, FAM167A, FANCI, FARSA, FBXO32, FBXW9, FCRLB, FGD2, FGFRL1, FHOD1, FLOT1, FNDC3A, FOXO4, FSTL3, GALC, GALM, GALNT18, GAPT,
GCN1, GCNT3, GEMIN8, GID4, GMCL1, GMFB, GMNN, GOT1, GPAM, GPER1, GPR137, GPR15, GPSM2, GPT2, GSDMA, GSPT2, H2AC6, H2BC9, H3-3B, HAS3, HDAC3, HDGF, HELLS, HIGD2A, HLA-DMB,
HLA-DOB, HNRNPA0, HSBP1, HSCB, HSPA8, HVCN1, ICAM3, ID2, IDI2, IFI44L, IFI6, IFIT1, IFIT5, IGFBP4, IGFBPL1, IGLL1, IL11RA, IL1B, IL40, IL4I1, IL6ST, INKA1, INSM1, IRAG2, ISOC2,
ITGA1, ITPK1, ITPRID2, KBTBD4, KCTD5, KIF3B, KIF7, KLHL3, KNCN, KRT18, L3HYPDH, LAG3, LARS2, LAT2, LCMT1, LCMT2, LGALS14, LINC00467, LINC02591, LIPT1, LOC100129917, LPP, LRG1, LRRC47, LRRC8D,
LUC7L2, LY6E, LYLDT1, LYN, LYPLA1, LYPLA2, LYSMD2, LYZ, MAD2L1BP, MAK, MAK16, MAP3K11, MAP3K15, MAP3K7, MAP3K8, MAPKAPK5, MAPKAPK5-AS1, MARF1, MASTL, MAT2B, MCEE, MCF2L2, MCM3, MCRIP2, MCRS1,
METAP1, METTL1, MFSD1, MGST1, MICB, MIR1224, MKNK2, MNS1, MOK, MPC2, MPPE1, MRM2, MRPL2, MRPL34, MRPL4, MRPL41, MRPS25, MRS2, MT1A, MT1E, MT1F, MTERF3, MX2, MYB, MYBPC2,
MYD88, MYF6, MYO1G, N4BP2, NAA15, NAB1, NANOS3, NAP1L4, NAPSB, NAXE, NCK2, NDRG3, NDUFA1, NDUFA12, NDUFA8, NDUFAF5, NDUFB5, NDUFS3, NDUFS7, NEMP2, NETO2, NHLRC3, NIFK, NINJ1, NIPA1,
NIPSNAP2, NOB1, NOLC1, NQO1, NSMCE4A, NSUN6, NUCLEOLIN, NUDT7, NUMB, NUP54, OAF, OCIAD2, ODF2, OGFOD3, OLMALINC, OSCP1, OSTM1, P2RY10, PABPC4, PADI4, PALLD, PARD6A, PARM1, PARVG, PATL1,
PDHA1, PELI1, PEX1, PFN2, PGAP1, PICALM, PIK3C2A, PIK3IP1, PLAUR, PLGRKT, PLSCR1, PLXDC2, PMAIP1, PMF1, PNO1, POGLUT3, POLR1E, POLR1F, POMGNT1, PPID, PPM1A, PPM1M, PPP1CA, PPP2CA, PPP2R1A,
PRKAG2, PRMT2IP, PSMA1, PSMD10, PSMG1, PTAFR, PTPRF, PUM1, PUS3, QKI, RAB23, RAB2A, RAB38, RAB8A, RASA1, RASSF4, RBP1, RECQL5, RFXAP, RHOBTB3, RHOV, RNF126, RNF216P1, RNF4, RNF5P1,
RNMT, RPIA, RPP25, RPRD1A, RPS15, RPUSD2, RRAGA, RRN3, RRP12, S100A11, SAMD9, SAMD9L, SATL1, SCAI, SDHB, SDHD, SECISBP2, SECISBP2L, SELL, SERTAD3, SESN3, SFXN1, SFXN4, SH3BP1, SH3BP5L,
SH3GLB2, SH3PXD2A, SHISA5, SIGLEC10, SIK1, SIRPA, SLAIN2, SLC16A10, SLC16A9, SLC30A7, SLC35A2, SLC35G1, SLC36A1, SLC5A6, SLMAP, SNHG10, SNHG15, SNORA33, SNORA70C, SNORD15B, SNX12, SOCS2, SOX9, SP100, SPA17,
SPAG6, SPATA7, SPC25, SPECC1L, SRC, SRGN, SRI, SRSF11, SS18, SSH2, SSTR2, ST13, ST3GAL4, STAM, STAMBPL1, STAP2, STK24, STRN4, STX10, SYNE2, SYNE3, SZRD1, TACR3, TADA2A, TASL,
TBC1D15, TBCK, TBXAS1, TDG, TEC, TEFM, TENT5A, TESK2, TGM5, TIGAR, TIMM21, TIMM9, TM7SF3, TM9SF2, TMCO1, TMED1, TMEM156, TMEM167A, TMEM175, TMEM38A, TMEM45A, TMEM64, TMPRSS3, TMUB2, TNF,
TNFAIP2, TNFRSF11B, TNFRSF17, TNFRSF18, TNFRSF9, TNFSF12, TNIP1, TOMM40L, TOP3A, TPTE2, TRABD2A, TRADD, TRAPPC2, TRAPPC3, TRAPPC6A, TRIM8, TRIP10, TRIP13, TSEN34, TTC9, TUBB2B, TUBB6, TUBD1, TUFM, TWSG1,
TXNRD1, UBAP2L, UBE2E2, UBE2L3, UBE2L6, UBE2V1, UBE3A, UBE3C, UBXN8, UNQ6494, USF1, USP22, VAMP3, VARS2, VAT1, VCAM1, VPS4B, WDR36, WRN, YARS1, YIPF2, YIPF5, YPEL1, YWHAB, YWHAE,
ZBTB46, ZC3HAV1L, ZCCHC14, ZCWPW1, ZFX, ZIK1, ZKSCAN5, ZNF101, ZNF143, ZNF165, ZNF175, ZNF184, ZNF252P, ZNF503-AS2, ZNF512B, ZNF584, ZNF606, ZNF680, ZNF684, ZNF691, ZNF707, ZNF765, ZNF767P, ZSCAN26, ZSWIM3
